Organism: Homo sapiens
Source: Enrichr library LINCS L1000 Chem Pert
Set type: genes differentially expressed after treatment with a drug or compound
Resource: https://clue.io/

Up-regulated or higher (83):
- KRT12 (keratin 12)
- P2RY2 (purinergic receptor P2Y2)
- ATP2B2 (ATPase plasma membrane Ca2+ transporting 2)
- CALU (calumenin)
- AVEN (apoptosis and caspase activation inhibitor)
- CPOX (coproporphyrinogen oxidase)
- ASAH1 (N-acylsphingosine amidohydrolase 1)
- FBXO9 (F-box protein 9)
- NR0B1 (nuclear receptor subfamily 0 group B member 1)
- RASA1 (RAS p21 protein activator 1)
- CERS4 (ceramide synthase 4)
- COMT (catechol-O-methyltransferase)
- CHRNA3 (cholinergic receptor nicotinic alpha 3 subunit)
- DLEC1 (DLEC1 cilia and flagella associated protein)
- IRS4 (insulin receptor substrate 4)
- IER3IP1 (immediate early response 3 interacting protein 1)
- PYGL (glycogen phosphorylase L)
- CYTH1 (cytohesin 1)
- ADRA2A (adrenoceptor alpha 2A)
- C11orf71 (chromosome 11 open reading frame 71)
- FBXL12 (F-box and leucine rich repeat protein 12)
- BNIP3 (BCL2 interacting protein 3)
- AURKA (aurora kinase A)
- CASKIN2 (CASK interacting protein 2)
- UTP14A (UTP14A small subunit processome component)
- NRTN (neurturin)
- NRSN2 (neurensin 2)
- ANXA2P2 (annexin A2 pseudogene 2)
- MTCL1 (microtubule crosslinking factor 1)
- NR4A3 (nuclear receptor subfamily 4 group A member 3)
- NOTCH1 (notch receptor 1)
- CCDC59 (coiled-coil domain containing 59)
- HMOX1 (heme oxygenase 1)
- CYP2A7P1 (cytochrome P450 family 2 subfamily A member 7 pseudogene 1)
- SMNDC1 (survival motor neuron domain containing 1)
- HSPH1 (heat shock protein family H (Hsp110) member 1)
- CAPN10 (calpain 10)
- KIAA0485
- NPHP4 (nephrocystin 4)
- CCDC25 (coiled-coil domain containing 25)
- NR0B2 (nuclear receptor subfamily 0 group B member 2)
- CPNE6 (copine 6)
- DTNA (dystrobrevin alpha)
- NRF1 (nuclear respiratory factor 1)
- CD44 (CD44 molecule (IN blood group))
- DICER1 (dicer 1, ribonuclease III)
- LHCGR (luteinizing hormone/choriogonadotropin receptor)
- MAP2K2 (mitogen-activated protein kinase kinase 2)
- IDH3A (isocitrate dehydrogenase (NAD(+)) 3 catalytic subunit alpha)
- RGS10 (regulator of G protein signaling 10)
- BCLAF1 (BCL2 associated transcription factor 1)
- HAVCR1 (hepatitis A virus cellular receptor 1)
- ARID1A (AT-rich interaction domain 1A)
- IGHM (immunoglobulin heavy constant mu)
- HSP90B1 (heat shock protein 90 beta family member 1)
- ITGB4 (integrin subunit beta 4)
- ZNF148 (zinc finger protein 148)
- ATP5F1D (ATP synthase F1 subunit delta)
- BCKDK (branched chain keto acid dehydrogenase kinase)
- ARL6IP1 (ARL6 interacting reticulophagy regulator 1)
- GOLGA2 (golgin A2)
- KLRC3 (killer cell lectin like receptor C3)
- ANXA2P1 (annexin A2 pseudogene 1)
- LOXL3 (lysyl oxidase like 3)
- COPZ2 (coat protein complex I subunit zeta 2)
- LOX (lysyl oxidase)
- CHD8 (chromodomain helicase DNA binding protein 8)
- H2BC8 (H2B clustered histone 8)
- CORO1A (coronin 1A)
- OXA1L (OXA1L mitochondrial inner membrane insertase)
- NOX4 (NADPH oxidase 4)
- TCP10L3 (t-complex 10 like 3 (pseudogene))
- HHEX (hematopoietically expressed homeobox)
- FNDC3A (fibronectin type III domain containing 3A)
- SFN (stratifin)
- NPR2 (natriuretic peptide receptor 2)
- CBLB (Cbl proto-oncogene B)
- MELK (maternal embryonic leucine zipper kinase)
- PKP3 (plakophilin 3)
- ARHGAP35 (Rho GTPase activating protein 35)
- NFIB (nuclear factor I B)
- MAGI1 (membrane associated guanylate kinase, WW and PDZ domain containing 1)
- BCL10 (BCL10 immune signaling adaptor)

Down-regulated or lower (61):
ACAA1, BBS4, CRTC3, FBLN1, RREB1, PCM1, ARHGAP25, AKR1A1, CNR1, FERMT2, HDAC6, STAT3, CD44, EXOSC2, CTTN, GALE, AKR7A2, GCNT3, COTL1, AKIRIN2-AS1, ITFG1, IPO13, ADCY9, KRT31, AICDA,
ACAT1, CCL22, CHEK2, REEP4, DCT, SOX11, POP4, NPEPL1, RPA1, ADAM23, CRY2, MYLK, INVS, CA4, ELAVL1, DPT, IL16, BPIFA1, BMP7, UBE2J1, CYP2A7, ARTN, BABAM2, CRYZL1, CLN5,
CELSR3, CRYZ, ALX1, ANGPT2, AK2, CFLAR, NGRN, CACNA2D3, PAICS, PLPP1, RUVBL1

Set: CPC006 SKMEL28 6H-BRD-K15563106-177.6
